Organism: Homo sapiens
Source: Harmonizome dataset LINCS L1000 CMAP Signatures of Differentially Expressed Genes for Small Molecules
Set type: small molecule perturbation
Association: gene-small molecule associations by differential expression of gene following small molecule perturbation
Measurement: gene expression by L1000 assay

Increased expression (84):
1060P11.3, ADA, ADGRG2, AIF1, AKR1C3, ALG13, ANXA4, ARHGEF3, ASNS, ASPN, ASS1, C1R, CALHM2, CCND2, CEBPD, CFB, CHI3L1, CLIC5, CRABP1, CRABP2, CREB1, CSF1R, CTBP2, CTDSP2, DAB2,
DCN, DDIT4, FGFR2, FN1, FTH1, GAS1, GHR, GLS, GPNMB, HMOX1, HPGD, IFITM1, IGHM, LDLR, MAN1A1, MMP7, MN1, MTMR11, MTSS1, N4BP2L1, NEAT1, NUPR1, NXN, OBSL1, OGT,
OPTN, P4HTM, PCK2, PLAAT4, PLCB1, PRKCQ, PSAT1, RCBTB2, RCN1, RNF130, RPL31, SERPING1, SGCE, SH3BGRL, SLC7A7, SOX4, SPINK1, SRD5A1, TAC1, TNFSF10, TNNT1, TNS1, TNS3, TPST2, TRPS1,
TSC22D3, UBE2L6, VAT1, VTCN1, WT1, XIST, XPOT, ZFP36L2, ZMIZ1

Decreased expression (83):
AKAP12, ALDH1A3, ANXA3, AREG, ASPH, BDNF, CCND1, CDC25A, CDC42, CDC6, CDK2, CENPU, CKAP4, CTSZ, CXCL8, DDAH1, DIRAS3, DKK1, DTL, EDN1, EGR3, EPHA2, ERAP2, F3, FABP7,
FEN1, FOSL1, GALE, GBP1, GINS2, GNAS, H2AX, H2AZ2, HEY1, HIGD1A, HMGA1, IER3, IFRD2, JUN, LIG1, MAFF, MARCKSL1, MCAM, MCM10, MCM2, MCM3, MCM4, MCM5, MELK, MET,
MYCBP, NME1, NUP98, PCLAF, PCNA, PFKP, PHLDA1, PHLDA2, PLOD2, PNP, PSMC3IP, RARRES1, RFC3, RRM1, RRM2, S100B, SERPINB2, SERPINE1, SOX9, STC1, STK17A, TFF1, TFPI2, TRIP13, TSPYL5,
TUBB, TUBB3, TUBB4B, TYMS, UAP1, UGDH, WSB2, ZWINT

Gene set: BRD-U51024685_HG-6-64-01_HS578T_24_h_1.11_um
